HRK
Homo sapiens, Harmonizome dataset LINCS L1000 CMAP CRISPR Knockout Consensus Signatures

harakiri, BCL2 interacting protein. This gene encodes a member of the BCL-2 protein family. Members of this family are involved in activating or inhibiting apoptosis. The encoded protein localizes to intracellular membranes. This protein promotes apoptosis by interacting with the apoptotic inhibitors BCL-2 and BCL-X(L) via its BH3 domain. Alternate splicing results in multiple transcript variants. [provided by RefSeq, Oct 2012] (NCBI Entrez Gene Database, 8739)

Link: https://ncbi.nlm.nih.gov/gene/8739
Set type: gene perturbation
Association: gene-gene associations by differential expression of gene A following perturbation of gene B
Measurement: gene expression by L1000 assay

Increased expression (250):
SSBP2, POSTN, GPM6B, GJA1, GRIA2, PDE4B, RGCC, MDK, HEPH, DLK1, ABCG2, SCRG1, SRGN, MME, GRB7, NTS, CP, F3, SDC2, PRKD3, UQCRC2, CXCL8, COL3A1, PCOLCE, DAXX,
CRABP1, FABP1, SELENOP, FCGBP, OLFM1, HAT1, GPM6A, SLC22A4, CKS1B, PCK1, NID1, SLC16A1, ACTG2, CFI, PTPRZ1, PRKCA, LPAR6, HS2ST1, LITAF, DMD, SELENBP1, ROBO1, NELL2, CDCA4, LRRN3,
NES, STOM, AQP3, ID3, RTN1, PEX2, TRPS1, CETN2, GBP2, MUC16, APOB, COG7, MEIS2, ALDH5A1, LCP1, PDGFRA, GAP43, CD53, EDNRB, S100A7, DOK5, PRAME, MEN1, MAB21L2, COL1A2,
CTNNB1, FGFR2, SPON1, S100A9, TUBB2B, CPM, COLEC12, MMD, LGALS13, OLFML3, CHN1, BTG3, HSD11B2, SCD5, NINJ1, PLK1, LAPTM5, MECOM, EVI2A, RNASET2, CXCL14, CLIC5, PSMD10, NUDT21, OPHN1,
LAMA4, CYP1B1, SAMSN1, SDHD, LYVE1, TAF9B, SPA17, SET, RBBP4, CFAP20, RRAS2, IKZF1, LRP4, NXT2, NEFH, RAP1B, VSNL1, CDC42SE1, CDC42EP4, ANOS1, SERPINB9, SLC2A5, NEBL, SYNM, MAGEA3,
ADM, DCUN1D4, GPR183, GINS2, COL21A1, IFI44, ORM1, CSGALNACT1, CD59, CCNA2, C14orf132, PEG3, NREP, GABRP, CXADR, HEY1, GRIA1, SELENOF, IFI16, CEACAM1, EDN3, ZEB1, CNN3, ASH2L, HBB,
GPC3, FRZB, DEFB1, CRABP2, EFEMP1, DCTPP1, RHOA, SERPINA1, APOO, TMEM35A, ANGPT1, TGFBR3, IL1B, CXCR4, BCAT1, TMEM100, CD83, TPX2, TMEM158, IKBKE, EGLN3, EPHX2, CCL4, NEDD9, TOX,
PNO1, CHRNA3, ANPEP, RUBCNL, DLGAP5, DHRS11, ISG20, TREM1, EMC2, AFP, QRSL1, TRIP13, PRKRA, SRP72, PLPPR4, EXOC5, THBS1, MAP2K6, FAM171A1, SYBU, LAPTM4B, CES1, IDH2, BMPR1A, TFPI,
SLC35G2, PGAP3, TFRC, NETO2, MMP10, SHCBP1, GCH1, TNF, MOXD1, RPS4Y1, GDI2, CGRRF1, OGN, SOX9, DLAT, CYBRD1, XPO7, KIF20A, PFKFB3, ANP32A, LAGE3, LOXL2, RHOH, TUBB2A, TDP2,
TUSC3, RBM3, LOX, TMED7, GMFB, GUCA2A, MMP1, IFI44L, HLA-F, CASP2, LDLR, DCHS1, MYO1C, AGT, TNC, LMO3, SEMA6A, CAST, TDP1, HIGD1A, COMMD10, HIBCH, EDNRA, TCFL5, PI3

Decreased expression (249):
MAP7, STXBP2, PAN2, PLAAT3, MICAL2, COPS7A, NEAT1, WDR7, CHAC1, CST3, LSM5, MLPH, TPSAB1, PILRB, FIS1, MBL2, SLC19A2, AMOTL2, TIMP3, DDAH1, DNAJA3, KLK11, TSPAN13, SPINT1, LTBR,
TSPAN4, FN1, CD9, CRISP3, CCL19, AMIGO2, SMAD7, HSPA1A, NIBAN1, BTG2, APOD, TTC39A, DUSP5, IPO13, XIC, AGR2, ASNS, CILP, ARID1A, H1-0, RAB38, PDGFC, DAPK1, EPHX1, RBM47,
ADO, TMEM176B, PLA1A, KIF5B, DYNLL1, PTK2B, PKD1P1, PHACTR2, RAP1GAP2, CAPG, TIMP1, CXCL9, SCAND1, ZSWIM8, ABL1, ESRP1, CNPY3, COX17, GPNMB, COMP, SRC, MYO6, HTRA1, PNPLA6, MVP,
PDHX, ANKRD10, ENO3, GREM1, CDKN1A, EGR1, SH3BP4, RAP2A, ZBTB18, SLC2A10, TNNC1, PTP4A3, DPT, MYL6B, SYNE1, SHROOM2, NOTCH2NLA, GDF15, PDLIM5, BIK, SCG5, NUPR1, TNK2, DVL1, PLK2,
ZDHHC11, KCNS3, LYST, ALDH1A1, RAD23B, YBX3, DEPP1, COL9A2, ST18, ATP2A3, FRY, CITED2, MET, GPX1, SKIC2, CDC34, CKM, AKAP9, MID1IP1, WASL, SIRPA, PKN1, S100A11, DHRS2, DGKZ,
PON3, CYBA, BCL2L1, TBC1D9B, EFHD2, EPHA4, TFPI2, CHKA, SLC38A2, TACSTD2, ESRP2, TRIO, SLC2A6, AZGP1, CACNA2D2, ST3GAL5, NUAK1, CCNL2, TBC1D8, CSF2RB, PTPN3, TNS3, CTSZ, CCDC92, VAMP8,
FBLN2, ERBB3, CD55, CAPN3, TYMP, NAGK, SLC38A1, MAZ, NOP2, NKG7, GADD45A, H2BC12, ACSL1, LAMP1, KLC1, CMAHP, ACSM3, MYOF, SPON2, PLXNB2, VEGFC, H2BC5, GALNT3, RRBP1, CDK2AP1,
RIN2, POLR2L, ABCC5, TPP2, GTPBP2, SLCO4A1, SGK1, TNFSF13, BCAT2, ARHGAP29, IRS2, CTBP2, NPRL2, RUFY3, MITF, KIAA0930, MAGEB2, ECHDC2, RHOB, EDRF1, CD63, PXDC1, ATP13A1, STIP1, AP3D1,
HMOX1, MYO1D, TARP, IVD, SPATA20, PRSS8, KLF4, PRKCZ, ZNF692, BANK1, SLC39A6, SFRP4, RNF167, EPHA2, TTC17, THBS4, ARHGAP22, NPEPL1, MCM2, ITSN2, CALCOCO1, HAUS3, GRK2, AVL9, SYNJ2,
GAS6, TGFA, EIF4G3, SSH1, CEACAM6, CNPY2, PPL, PROCR, SHTN1, GATA6, CRCT1, NPIPA1, TMEM87A, KMT5B, ZNF91, MAN2C1, SLC7A8, TRPV2, CLDN4, NPC1, LONP2, ACTN4, EPS8, DOCK9
